Organism: Homo sapiens
Source: Harmonizome dataset GEO Signatures of Differentially Expressed Genes for Viral Infections
Set type: virus perturbation
Association: gene-virus associations by differential expression of gene following viral infection
Measurement: gene expression by microarray

Increased expression (300):
GABRG3, CSN1S1, OR11H4, CDC42EP4, TNP1, TASP1, SPMIP4, ATP8A2, MCU, POMC, CHRNA5, SMYD4, NPM1P7, DCDC1, GDF9, APOC1, TADA2A, VMP1, DEFA5, STK36, ZNF467, ARSJ, RESP18, PPP4R1, OSMR,
MRPL33, CHODL, NME6, ANKHD1-EIF4EBP3, MAP4K2, ALKBH6, CDC42EP1, SCHIP1, ZNF326, SPESP1, TSNAX, H2AC18, RNPEP, ARAP3, IER5L, SLC26A6, CDPF1, PRPF8, TPX2, HEPH, SEZ6L2, AGPAT2, IFFO1, BPIFC, EIF3E,
ZNF598, LRRC15, ZHX1, TP53I3, TRPM1, RHBDD3, MTX1, AGGF1, HSPA5, GLIPR1L1, FOSL2, NWD1, BTC, FBXL8, FBXO8, ADARB1, CTRC, ROGDI, ADCY9, ZNF20, DOLPP1, FH, RPS6KA3, IFNA21, RPL39L,
PHC1, MRPS10, SLC15A4, RAD9B, MICOS10, ZNF280B, SBDS, MYL12B, BASP1, GINS3, DAPK2, AOX1, FAN1, PCYT1B, FSCN3, PTGIS, C10orf105, TFAP2C, FNIP1, RBM43, XRN1, CRACDL, POLR2A, CNNM3, FAM3A,
SNHG32, MARCHF8, DYM, C3orf18, FHL2, APPL2, SASS6, PI4KA, TMEM134, TMEM25, SCGB2A2, MGAT5B, TBC1D17, EIF1AY, PSMC3IP, NDUFA2, BCL2L14, ADGRE4P, MIXL1, CCDC60, NHERF1, CHDH, LRRFIP2, MRPS17, SLC6A16,
IFITM2, GALNT6, SOX13, SNAI1, KLF7, AKAP17A, NCOR1, CIAO2B, EIF3C, SLC10A7, AP1AR, RCN3, POP4, HSPB9, PCID2, CYS1, FBXO41, NXF1, PSTPIP1, CTTNBP2, MACROH2A2, CLEC12B, CCT8L2, HK2, EXOC6,
LUZP2, APLF, SLC25A22, ZNF615, HES6, BIRC7, TRAT1, CRAT, PPCDC, ZNF48, CAMK4, F3, ASAH1, PIGL, TRMT1, UBR1, SLC25A35, CHST10, ARID1B, UBE2A, EPB41, UNC45A, CD93, TKTL2, ZNF668,
LENG8, SPRED2, KRT32, CNEP1R1, PIAS4, IGSF3, ART5, TMTC3, LOC388820, TRAF3IP2-AS1, APC, MRPS7, DENR, PSD3, WDR75, EDC4, ACBD4, SLC25A26, BRCA2, TOX2, SPATA18, IL10, CES5A, CD300LF, FLVCR1,
PPT2, CTSO, USP36, AFDN, DET1, SLC12A6, ALMS1, ICA1, IGFBP1, COX19, UBE2R2, MARCHF6, AHCTF1, GPR180, NECAP2, IL20, THUMPD2, SEC22B, STK3, KRT76, PINX1, SLC27A6, PHEX, HLA-DQA1, NOTCH3,
HSD17B4, LRCH4, SLC25A17, POLR2D, DDC, LOC257396, PRKCI, NAA30, PYCARD, NT5M, FLJ36000, ADAM22, FIBP, MITD1, ZFPM2, NTNG1, SASH1, INTS9, LGALS4, CAPNS1, UBQLN1, TAAR8, AATF, SERINC4, GLS2,
ECE2, CDC42SE2, LTBR, AMPD2, BDNF, MYL12A, AKAP14, DPYSL2, KIAA0930, NEK8, HPX, MAP3K10, ZNF496, TNFSF15, AKR7A2, TLR8, PRC1, ZSCAN4, ID3, MED24, PTPN9, FMO3, GNB4, MATN3, TMEM161B,
POP1, HIVEP1, ARHGEF10, PIK3R1, EIF2AK1, CHST3, GGA2, AGL, FUT3, PPP2R5E, TTC14, TOE1, PRDM2, GOPC, ATPAF2, PPP6C, PRPF38A, C1GALT1C1, TM6SF2, HS3ST5, MYOZ2, QPRT, PPIE, ATP1B1, EMP1

Decreased expression (300):
BEAN1, COL1A2, SETD3, HES5, MINAR2, MRPS23, EDEM1, CST11, RALGAPA1, SLC28A3, DDX20, DCXR, ADCYAP1R1, HCRTR2, HOXC4, SMA4, APBB1IP, SLCO6A1, PFKFB1, PIN4, TECTB, SLAIN2, LOC221814, EMX1, GALNTL6,
DNM1P35, AKAP3, SYTL5, PTCD1, SOCS3, FBP1, TRAPPC11, NDUFA12, GPRC6A, MSANTD2, CA6, BORCS6, RNF180, TET2, SMN1, LOC100288181, SKIC2, LTB4R2, RD3, FOXN4, SLC45A4, ARL6IP5, DUSP22, TRIM68, TPCN1,
SREK1, KMO, ARHGAP32, KIAA1586, PNPLA7, PHACTR3, NAT8B, CMTM3, TSPY1, DUSP6, CARMIL1, GOLGA7B, PTP4A1, UNC13B, ALPL, PPM1J, PPP1R2C, GTPBP6, STARD8, TCF20, CUL7, STOML1, EXOC6B, CD3G, MAGEH1,
MIR23AHG, GATAD1, B3GNT2, SH3BGRL, C1orf74, EMC7, NTPCR, NMD3, IRGC, CALN1, SPECC1, KCNAB1, GPR88, ADRA1A, PEDS1, SLC3A2, COL6A5, PIGB, STARD10, DACH2, MALL, PLGLB2, HSDL1, ERAL1, LMAN2L,
RNPC3, TMEM74, CCDC102B, IGHG1, KIAA1549, TMPRSS3, NOSTRIN, DCAF17, CSNK2A2, JAKMIP1, NOL6, SLC31A2, ERCC5, PRRC1, KREMEN1, ATP5PF, PLN, HIGD2A, TCEAL9, TGIF2LY, KANK1, WDR3, IFT140, PXDN, MLIP,
SNX30, CRIPT, RRP7A, PXMP4, ZNF205, EBNA1BP2, BCAT2, KCNQ1, PSD2, GLCCI1, MYDGF, CYSLTR1, NR4A1, FOXP2, TSLIG1, MAST1, TGS1, GLTPD2, ANKRD19P, MGAT4C, MYCBPAP, LOC100653086, HUNK, RBM4B, ABR,
AMOT, PIGA, NLRP3, DPF2, DNAH12, RAD52, OR5L2, SPOCK2, ARHGAP24, ZIC5, ARMC9, PRDM1, CST8, CKB, TTK, CDC14A, CYC1, CSTA, SLX9, LCLAT1, PXN, ZDHHC17, MYO6, CLDN4, CDC50B,
HGS, ERLIN2, NTN3, MDGA1, ERFE, LZIC, TRIM62, ISG20, MDP1, AKAP8L, CLDN23, SNAPC5, ZNF516, CD6, TBC1D19, SLITRK6, QNG1, PCSK9, NR1I2, ZNF43, EFCAB11, FLJ25715, MAP4, RFX1, SPATA7,
ATXN1L, ARSK, KATNAL1, HDGFL2, CCDC191, SLC39A5, HSPA4L, GPT2, NDUFAF7, ABCB11, SLC25A46, ZNF558, NEIL2, PCNX1, ACTR6, COMMD10, PCSK7, CCR9, DAPK3, PLXNB1, TP53TG3, PRKAR2A, FAM181B, MCCC1, OOEP,
RPS27L, WDR86-AS1, LOC100130078, KLF12, SEMA3A, KRCC1, COL1A1, SRSF12, LOC283861, TMEM67, ADAMTS3, EIF4A3, SPZ1, HEATR3, ARHGAP8, BRSK2, ARHGEF7, ASZ1, LRRC8E, SOCS4, LTB, STX1B, CEP120, CNOT6, SLC2A11,
TOX3, ENTPD6, FGG, FKBP11, CHRNA9, PRSS53, ALAS2, SLC25A30, GPX8, RAB11FIP3, PAX8, SCAP, TMEM132C, TMEM9, SCN3A, NPY1R, NOS1, FGF5, EDN1, PPIP5K1, COX6A2, WDR37, TTLL1, COL14A1, TLR3,
WASHC1, MOGAT3, KIF13A, KRT23, ATCAY, GLYATL2, FLVCR2, CD300E, NUDT12, VSNL1, ANKRD54, TERF2, GABPB1, AAK1, OXNAD1, ASIC3, CYB5D1, CCDC34, FAM133B, METTL23, EYA1, PATL2, SEMA6B, CGA, ARF5

Gene set: A-VN-1203-2004(H5N1)_Day1-10^4pfu_22074594_GSE33263
Study: GSE33263
Link: http://www.ncbi.nlm.nih.gov/geo/query/acc.cgi?acc=GSE33263
